# HCST

Organism: Homo sapiens
Source: Harmonizome dataset CM4AI KOLF21J CRISPRi Gene Perturbation Atlas
Set type: gene perturbation
Association: gene-gene perturbation associations by differential expression of gene A following perturbation of gene B
Measurement: gene expression by RNA-seq

hematopoietic cell signal transducer. This gene encodes a transmembrane signaling adaptor that contains a YxxM motif in its cytoplasmic domain. The encoded protein may form part of the immune recognition receptor complex with the C-type lectin-like receptor NKG2D. As part of this receptor complex, this protein may activate phosphatidylinositol 3-kinase dependent signaling pathways through its intracytoplasmic YxxM motif. This receptor complex may have a role in cell survival and proliferation by activation of NK and T cell responses. Alternative splicing results in two transcript variants encoding different isoforms. [provided by RefSeq, Jul 2008] (NCBI Entrez Gene Database, 10870)

Increased expression (216):
CYP2E1, MTTP, NPSR1, MANSC4, ZNF716, UCN2, SCNN1G, CIITA, SPINT3, REN, DAPP1, GJB2, TMEM176A, MAGEA4, HES3, OR2B6, OR2B2, CNTNAP4, RASA4B, IL5RA, OSR2, TCAF2, CYP4F12, BHLHE40, OVCH1,
IL18R1, STAP1, PLA2G10, FGF4, EBI3, RHOJ, RBP4, MMRN2, CPLX1, MYO1G, PTGER1, TMEM217, PARP10, PRSS36, ADAT3, NPIPA3, MMP20, TAS2R13, ACOT12, VPREB3, BSND, GNG5B, OR52E4, MAGI2, HTR3C,
GATA2, KL, MROH5, ALG10B, SBSN, TMEM179, GRAP, CYLC1, SMIM43, IHO1, CCDC190, RTL5, CABCOCO1, FAM185A, DUSP8, KRT80, PDF, C6orf118, KLRF1, TBX3, ELAVL4, CPED1, TBX20, P2RY2, NTRK2,
INHBC, NAPSA, CARD16, NPAP1, ATP13A4, CD300LG, ESR1, SLC9A2, MIA, OR2AT4, CBLN3, AXDND1, TNFRSF19, GDA, ACOT1, NPPC, IRX1, RAD21L1, SLC6A13, SH2D4B, TREH, PAGE4, CEP192, FIBIN, ENTPD3,
EVPLL, MUC19, FAM177B, WFDC9, GOLGA6C, NOG, LCNL1, HSD17B13, ADGRA1, C11orf96, CXCR5, ANKRD61, F11, KLF1, CHI3L1, GRIN3B, THBD, SERPINB7, KCNA5, KCNA7, C22orf31, ZNF831, MB, GJC2, SLC36A2,
OR2K2, LYPD5, AKR7A3, ITGB2, P2RX3, LRRK2, NMBR, ZFP92, ZNF843, CFAP47, SVOP, CHIT1, ITGA10, TRHR, CIB4, GPBAR1, GABRG3, DMTN, ABHD1, PSORS1C1, TEX38, ARMCX6, VTCN1, RNF222, ATP6V0D2,
RHAG, LY6G5C, TRPM5, SLC51B, MAPK8IP2, SLITRK1, CIB3, SCGB1A1, LPO, TRAF3IP3, IL17REL, OR9Q1, GBA3, SLX1A, CIDEA, CNBD2, LRRC36, CLNK, FRMPD2, SDK2, GATAD1, MARCHF4, TAF8, ICOSLG, NTN5,
REST, TPX2, RANGRF, FGD4, EIF2B1, CDK13, KNL1, DACT3, COL8A1, TBC1D10A, TERF2, SCN7A, FSIP2, PLEKHD1, ANKRD7, H2AX, SFXN2, UTRN, SYTL2, EP300, CNN3, TRAF3IP2, OLFML3, TCEAL3, LAG3,
THAP7, SAMTOR, SMARCA1, CAVIN1, MAPK6, CDK17, MLH1, TRIM33, ARAP2, TCHP, CBX7, NDST3, CLK1, PLXDC2, VTI1A, SERINC3

Decreased expression (140):
PODNL1, VSIG10L, NOS3, MUC6, PDCD11, NUFIP2, EBF3, PGAM2, IGFBP7, ADORA1, TSLP, IGFL4, NOX3, IL11RA, MIEF2, TMEM86B, SMIM1, OR2A42, RSPH1, LHX6, RASSF9, WAS, BRICD5, TRPV2, NRROS,
PDE8A, GPR173, USF1, MBLAC1, FRMPD1, GABRG1, SYDE1, IZUMO1, UPK1A, C1orf202, LRRC3, FAM43B, OR4D1, SP140, MSH5, LSM11, VSIG1, CYP2C8, OPTC, CCNA1, FAAP24, POU2AF3, TAMALIN, C1orf87, ZCCHC12,
PEBP4, CALR3, COL17A1, PTPRB, MRPL13, TLE2, SERPINI2, ISL1, GADD45G, CNNM3, BUB3, CMTM7, RBBP5, GOLT1B, PLA2G4A, PPP1R3E, CYP27A1, MIER2, SLC25A12, SUV39H1, PM20D2, ALDH2, ANAPC10, MRPL9, CRYGD,
C17orf78, PDE2A, HPGD, ADPRM, CHORDC1, ZUP1, ILF3, NCS1, COX7A2L, TIGD4, ARHGAP24, SSR1, CR2, C2orf81, SDR39U1, PCSK4, ASXL3, KLHL10, LNPK, ANKRD23, ZNF296, IDUA, LLPH, CUL2, RBBP8,
OVOL2, TRMT9B, GRAMD2B, FBXO21, PPIA, RPS27A, IDNK, BEX4, SNX6, CORO2A, MCCC1, MEDAG, GDPD5, SMIM10L1, MAP1LC3B, PRDX1, ZNF19, NAAA, ZFYVE21, PHYH, SNRPE, P2RY14, MARCHF7, ZNF239, SBK1,
HS6ST3, CTTNBP2NL, VTI1B, C8orf33, ERLEC1, PPP2R5A, G3BP2, HESX1, IRAK3, MTF2, TSSK3, MAPK13, TXNDC17, INTS9, C17orf67
